sirolimus-326
Homo sapiens, Harmonizome dataset CMAP Signatures of Differentially Expressed Genes for Small Molecules

Set type: small molecule perturbation
Association: gene-small molecule associations by differential expression of gene following small molecule perturbation
Measurement: gene expression by microarray

Increased expression (99):
ABI1, ACADM, ACTN1, ADISSP, AFF1, AGT, ANKRD28, ATOX1, ATP13A3, ATP2B4, B4GALNT1, BMAL1, BNIP3L, BTBD2, C1QTNF1, C6orf47, CCDC85C, CCNG2, CDKN2C, CFAP70, CITED2, CLASP1, COBL, CPOX, CUL4B,
DAB2, E2F4, ECE1, EID1, ERG28, ESR1, FASTK, FKBP8, FOXD1, GADD45A, GLG1, GPRC5C, GRIP2, HINFP, HLA-G, HMGN4, ICA1, ID2, IFT25, ITM2B, JAKMIP2, KDM4B, KLHL24, KRIT1, KTN1,
KYAT3, L1CAM, LAMP2, LIN7C, MAP3K12, MOAP1, MPPE1, MTF1, MYL12B, NADK, NDE1, NDUFA1, NEK1, NSMAF, OLFM1, PPP1CB, PRPF39, PSMD5, PTOV1, RAB40B, RAPGEF2, RBL2, RHOD, RPS2, SAP18,
SCAMP1, SHFL, SIGMAR1, SNAPC4, SPDEF, SSH3, SYT13, TARBP1, TBC1D17, TESK2, TMEM161A, TMSB4Y, TRAC, TRIO, TSPAN31, URI1, USF2, WAS, WWTR1, YIPF2, ZER1, ZFYVE26, ZIC1, ZNF277

Decreased expression (98):
ABLIM3, AIM2, AMN, ARPC5L, ATP1B2, C8B, CARTPT, CAV3, CCL21, CD2, CDK5RAP2, CHRNA5, CHRNA9, CORO2B, CP, CYP2B7P, DENND6B, DGCR11, DMTN, DSG3, DYNC1I1, ENTPD7, ETV7, EXOC2, EXOSC9,
FMO6P, FOXRED2, FXYD6, GLRA2, GMIP, GMPR, GNAT3, GPA33, GSTA3, GTF2I, H3C11, H3C8, HTR6, IDO1, IFI35, IL15RA, IP6K1, KIR2DS1, KIR3DS1, KLHL3, LOC100127972, LUZP4, MAL, MED9, MGC2889,
MMP3, MVP, MYH7, MYL1, NOL6, NOX5, OSGEPL1, PCSK7, PDE6A, PDE8B, PFKFB1, PHACTR4, PICK1, PLA2G2A, PLAAT4, PRDM14, PTPRN, PUS7L, PVRIG, RBP1, RDH5, REM1, RSPH6A, SAG, SLC13A4,
SLC35G2, SPRR3, SSTR4, STAC, STARD8, TAP1, TBR1, TET3, TGFBRAP1, TMEM176A, TMEM39B, TMEM62, TMPRSS5, TRAPPC14, TRPC4AP, TSPAN32, TSPO2, UCP1, USP27X, VIPR1, WDR13, ZNF408, ZNF646
